Organism: Homo sapiens
Source: Harmonizome dataset NIBR DRUG-seq U2OS MoA Box Gene Expression Profiles
Set type: drug perturbation
Association: gene-drug perturbation associations by differential expression of gene following drug perturbation
Measurement: gene expression by RNA-seq

Increased expression (18):
RHOG, GBP5, TUBB, ACOT2, GABARAP, BCAR1, HLF, PEF1, SDC3, HRNR, TRAPPC1, ECHS1, COL27A1, PRAF2, CTSD, SNX17, CS, ZNF280C

Decreased expression (129):
RPL11 RPL32 RPL30 JPT1 RPS17 UQCRQ NME1-NME2 RPS10 RPS14 RPL7A ZNF90 GCAT RTCB RPS21 RPS12 RPL19 RPL13A NUPR1 RPS8 CHCHD2 RPL6 NDUFB9 ORAI3 RPL23 MAP1LC3B2
RPLP1 RPL27 RPS27A MED6 RPS23 RAB11FIP3 SIVA1 TMA7 RPL8 EEF1A1 TXNL4A ANO2 RPL9 RPL27A PARVG ARVCF BEX4 RPLP0 UBA52 RPSA ATP5PO NENF UMPS ANAPC11 RPL12
KAT7 TMSB10 MYL12A CISD3 PRDX3 MYEOV LDHB ARPP19 VAPB RAB6A TUBA1B ZFAND5 ZWINT PDHB RPL37 SDAD1 TCP1 PSMD9 NUP85 DDTL CSNK1G1 UBE2L6 ELAVL1 MAGEB2 DESI2
RPL34 C6orf89 ZNF789 TCFL5 NDUFC1 EIF3I C11orf58 TMEM245 CHCHD1 MTHFD1 SUMO2 DYSF CYSTM1 DBI AP3M1 RPL4 WASHC5 PXMP2 TALDO1 KIF3B RPS18 TRA2A COPRS ZCCHC24 B2M
DCP1B ANXA2 MAT2B LRRC28 ROBO3 TSPO NBEAL1 RPS4X DYNLL1 RHOT2 CGRRF1 SNRPC MIF4GD TRIAP1 USO1 TGFB2 POLR3GL CHORDC1 RPS20 VMA21 GCFC2 LSM2 TM9SF2 FOXP1 COX6C
SETD7 TBC1D2 DNAJA1 RPS6

Set: CA-60-LK14_1uM
Dose=1uM, oxan-4-yl N-cyclopropyl-N-[[(3S,4S)-4-[[[4-methoxy-3-(3-methoxypropoxy)benzoyl]-propan-2-ylamino]methyl]pyrrolidin-3-yl]methyl]carbamate (Novartis, 59512435)
Link: https://pubchem.ncbi.nlm.nih.gov/compound/59512435
